Organism: Homo sapiens
Source: Enrichr library L1000 Kinase and GPCR Perturbations
Set type: genes differentially expressed after knockdown, knockout, mutation or overexpression of the named gene
Resource: https://clue.io/

Up-regulated or higher (300):
AGK, ZNF143, PHLDA3, ZNF79, BPHL, PRDM12, MYL11, UBAP2, NRP2, MMADHC, UBE2N, ALX3, SAT1, YTHDC1, HCG4, MATN3, EFNA2, HLA-DRB4, CCKBR, FUT2, CSN3, N4BP2L2-IT2, PYHIN1, KLHL29, FZD9,
OR2F1, NOP16, ZXDB, P2RX2, GPR6, MLNR, DHX29, PSMB4, FAT1, RPL10, GSE1, SDHB, PRPF39, MAP3K20, ANKFY1, KLF7, ADGRB2, ME2, CEP290, METTL5, ZNF41, PRSS1, GRM7, MAP2K5, AP5M1,
KRT35, VIPR2, CMA1, HLX, PCDH12, ZNF576, CADPS, SRRM1, SAMD4A, QSER1, PTPRN2, ZNF407, SNU13, CCNJ, CRISP1, EDDM3A, TXNL1, SPDL1, FAABTP, KRTAP1-3, PNN, KLHL25, ATP6V1H, NEK9, NOL10,
RIF1, ST7L, ACSM1, CYCS, TNFRSF10D, RNASEH2B, TFAP2A, RFC1, KLRA1P, RANBP6, DMC1, MAST1, DOT1L, UMPS, ANAPC1, IQCH, SOCS2, OTULINL, HRC, LRP12, TRAP1, GPR21, NOTCH1, KIRREL1, DAO,
B3GALT2, CPN2, PGAM1, ARAP2, LOC100093698, TACR3, ATP8B1, PRDM5, NFYC, LOC100507164, PLCL2, XDH, ZNF574, PPBPP2, PDE12, UCK2, DUSP8, IER5, GCNT4, RPL23AP7, MYCNOS, MOG, ATXN3L, GRIN2A, ARNT,
TNNI3K, TBX5, CFAP46, IFT56, MAB21L4, TIMM23, KCNB2, RARS2, VPS28, LZTS1, CLUH, AFF2, FOXE3, PCDH11Y, ZNF16, COL9A1, RGR, H3C8, HOXA7, IRX5, NOX3, PVRIG, GRPR, COXFA4, DUSP22,
HES2, IL12A, PHF20L1, AQR, LRRTM4, GARNL3, GPR85, H2BC8, GPR3, DRD3, ZNF292, APOC4, WDHD1, MGC13053, NCBP1, VPS37C, CSNK1A1, SNX29P2, IL4, RPL5, TEX12, MED23, ARK2N, WBP4, KPNA1,
SPTBN5, ZNF675, URB1, TNFRSF8, SFSWAP, ECHDC3, PODNL1, CD1B, FGF23, MRFAP1L1, MTRF1L, C8B, RFPL3S, GNRH1, VPS13A, MYB, ASB4, DLGAP2, MTREX, SEPTIN2, NYX, ZNF343, GEMIN7, CRKL, YEATS2,
WNT1, MTMR7, GLRB, TAPT1, CKAP2, EDDM3B, CHD7, ITGB1, NPDC1, OBSCN, MAPKAPK5-AS1, HR44, RFC2, MTUS2, PHLPP1, PMPCA, LINS1, GPR12, ZNF208, PRO2964, H3-4, BRCA2, LOC100287483, MICOS10P1, PHF14,
RGS12, OR7C1, SUGP1, FRMPD1, PARP2, RSPH14, BTNL2, IFT22, LOC51145, PPP4R2, GSTCD, INTS7, EMILIN2, GPRC5D, ZNF506, CDC14A, H2BC14, ULK2, USP1, MGAT5, YY2, ZNF480, NEMP1, DLST, MED17,
USP27X, FBXW7, RFC5, KNL1, KCND2, OR2B6, KCNK13, ACSL6, DUSP14, NFKBIB, SMG7-AS1, HEXA-AS1, PCNT, CAMSAP1, CMKLR2, BCCIP, SETD4, ARPC2, BPY2, RPS6KA6, CYP2D6, RBM26, RPL39, KIR3DL1, MYH15,
GABRA4, HCG9, KLRC4, DNMT3L, TAF1A, ZNF428, POU3F3, HES1, SH3PXD2A, PEX5L, GPR75, ITGAM, BMP8B, KIR2DL3, ONECUT1, TRAF3, MAGEB4, MTF1, TPSAB1, PTPN12, LRRC40, RNF19B, OR3A1, AGXT, RRP8

Down-regulated or lower (300):
ABCA2, ACAP1, ACOX2, ACSBG1, ADAMTS7, ADCY10, AGPAT1, AHCYL2, ALDH3A2, ALKBH4, AMELY, AMOT, ANO10, AP1B1, APBA1, ARB2A, ARHGAP12, ARPC1A, ASAH1, ASIC2, ATAD3A, ATP13A2, ATP6V1G2, B2M, B3GALT5,
B3GAT3, B4GALT2, BABAM2, BCL2, BCL2L14, BLVRA, BST2, BTBD2, BTN3A1, C1orf159, C5, C6orf62, CACNG1, CCDC40, CCDC82, CCDC92, CD22, CD248, CD5, CD68, CEMP1, CENPB, CFAP410, CFH, CHRNE,
CLCC1, CLCN1, CLSTN1, CLSTN3, CMKLR1, COG5, COPB2, CORO2A, CPA1, CPS1-IT1, CRNKL1, CRYBB2, CSRP1, CTF1, CTSL, CYBA, CYP19A1, DCAKD, DHPS, DNAJC12, DNASE2, DNM1, DPEP2, DSG2, DUS2,
EIF2B3, EIF4B, EMC3, EPN1, ERMAP, ESPN, EXOC7, FABP4, FAM182B, FAXDC2, FGD2, FGF3, FIBP, FKBP3, FKBP6, FLT3LG, FOXO4, GABRA6, GAGE3, GAPVD1, GCDH, GGA2, GLP1R, GLT8D1, GNA12,
GNG12, GOLGA8G, GPC1, GPR107, GPR20, GSK3A, GTF2E2, HAND2-AS1, HDGF, HEATR1, HFE, HNF4A, HOXD9, HR, HRAS, HS1BP3, HSBP1, HSD17B14, HSD17B4, HSP90B1, HSPA14, HTR6, HYI, IFT52, IGFALS,
IL27RA, INTS5, IQSEC2, KDELR1, KDM5B, KIAA0485, KIF1C, KREMEN2, KRT32, KRT83, LAD1, LHB, LILRA3, LILRA5, LIME1, LOC100506469, LOC79999, LRP1B, LYPLA2P1, LYVE1, MAGEC2, MAP3K12, MAPK11, MBOAT7, MED21,
METTL18, MGAT2, MIR600HG, MOGS, MPP1, MRPS22, MTMR4, MTMR8, MTSS2, MXD3, MYL6B, NABP2, NAGA, NDUFAF5, NECAB3, NEDD8, NFATC2IP, NKX6-1, NR1H2, NRSN2, NUDCD3, OCEL1, OGFOD2, OGG1, OR2H2,
OR2J2, OSMR, PAFAH1B2, PARVB, PBXIP1, PCDH1, PCDHGB5, PCOLCE2, PCYOX1, PCYT1B, PCYT2, PDE3A, PDGFB, PDHA2, PDHB, PEX5, PIK3R2, PIN1P1, PLA2G15, PMPCB, PNMA3, POLL, POU6F1, PPAN, PPARG,
PRDM11, PRDM9, PRDX6, PRKACG, PRKN, PRL, PRPF18, PSD, PTCD1, PTH, PWP1, QPCTL, RAB13, RAB4A, RALB, RANBP3, RARG, RBM6, REEP5, RING1, RNF2, RNF40, RPAIN, RPL15, RPL28,
RPL32, RPL7A, RPLP1, RPLP2, RPP30, RPS13, RPS4X, RPS6KA1, SAC3D1, SCYL3, SEC11A, SEC24C, SEC31A, SEMA4F, SENP3, SERGEF, SERPINB6, SETD1A, SGSM3, SH2B1, SHANK1, SIDT2, SIL1, SKP1, SLC16A10,
SLC17A4, SLC24A1, SLC25A14, SLC37A4, SLC6A2, SLC6A8, SLC8A2, SNRPC, SNTA1, SORBS3, SPCS1, SPTLC2, SYT11, TADA3, TAF6L, TBC1D10B, TBX10, TBXAS1, TGFB1, THTPA, TMA7, TMEM14A, TMEM94, TNK2, TRAPPC9,
TRIM62, TRMO, TRMT2B, TSC22D4, TSPAN1, TTLL3, TUBD1, UBE2L6, UBL4A, UFC1, UNC119B, UNC45A, UNC5C, VPS39, WDFY3, WDR73, WWTR1, ZBTB22, ZC2HC1C, ZFHX2, ZKSCAN3, ZMIZ2, ZNF226, ZNF446, ZNF580

Gene set: GPR62 knockdown 96h A375
